Organism: Homo sapiens
Source: Harmonizome dataset Carcinogenome Chemical Perturbation Carcinogenicity Signatures
Set type: small molecule perturbation
Association: gene-small molecule perturbation associations by differential expression of gene following small molecule perturbation
Measurement: gene expression by L1000 assay

Increased expression (30):
- CXCL2 (C-X-C motif chemokine ligand 2)
- IKBKE (inhibitor of nuclear factor kappa B kinase subunit epsilon)
- CHMP6 (charged multivesicular body protein 6)
- TIAM1 (TIAM Rac1 associated GEF 1)
- STK10 (serine/threonine kinase 10)
- ANO1 (anoctamin 1)
- EAPP (E2F associated phosphoprotein)
- HERC6 (HECT and RLD domain containing E3 ubiquitin protein ligase family member 6)
- DCUN1D4 (defective in cullin neddylation 1 domain containing 4)
- BACE2 (beta-secretase 2)
- INPP4B (inositol polyphosphate-4-phosphatase type II B)
- PPARG (peroxisome proliferator activated receptor gamma)
- RPP38 (ribonuclease P/MRP subunit p38)
- ZFP36 (ZFP36 zinc finger CCCH-type)
- NUDT9 (nudix hydrolase 9)
- KIFBP (kinesin family binding protein)
- HOXA10 (homeobox A10)
- BLMH (bleomycin hydrolase)
- NFKBIA (NFKB inhibitor alpha)
- MAMLD1 (mastermind like domain containing 1)
- IKZF1 (IKAROS family zinc finger 1)
- SMIM40 (small integral membrane protein 40)
- LCN2 (lipocalin 2)
- GTPBP8 (GTP binding protein 8)
- CA14 (carbonic anhydrase 14)
- CBR3 (carbonyl reductase 3)
- DDIT4 (DNA damage inducible transcript 4)
- GRB10 (growth factor receptor bound protein 10)
- ROPN1B (rhophilin associated tail protein 1B)
- E2F2 (E2F transcription factor 2)

Decreased expression (22):
LDHD, TLR4, ADI1, SLC7A5, CNDP2, VAT1, HMG20B, FASTKD5, UGDH, DNM1L, ATP6V1D, CHMP4B, CASP7, DSG2, MRPS2, DNAJA3, COG2, MS4A4A, RNF167, TRIB3, CCNB1, VDAC1

Gene list: CRCGN014_HEPG2_24H:E16
prednisolone 39.6 um perturbation at 24 h in HEPG2 (Carcinogenome)
